Organism: Mus musculus
Source: Enrichr library HDSigDB Mouse 2021
Set type: gene signatures collected for Huntington's disease research
Resource: https://www.hdinhd.org/

Genes (48):
Abi1 Adcy9 Bcr Cnksr2 Cnksr3 Dgkz Diaph2 Dlgap3 Il1rap Inpp5j Itpka Itsn2 Jcad Kcnma1 Kcnq2 Kcnq4 Khdrbs1 Khdrbs2 Lcmt2 Madd Mast3 Myh10 Nav1 Plec Ppp3ca
Prickle1 Prickle3 Prkcg Psd3 Raly Rapgef3 Rapgef4 Rph3a Septin1 Septin5 Shank2 Sptb Sptbn2 Syt7 Tex2 Trappc8 Trio Tuba4a Ubxn6 Unc13a Unc13b Vcpip1 Wasf1

Gene set: Insoluble Proteins Decreased In Brain Of 8 Wk R6/2 Mice Vs WT PMID29166617
Study: PMID:29166617
